BMS-906024
Homo sapiens, PTMsigDB

Category: sites that change under a drug in P100 assays

Proteins with sites that go up (85):
- IRF2BP2 (interferon regulatory factor 2 binding protein 2): S457 up
- SLBP (stem-loop histone mRNA binding protein): T171 up
- CNOT12 (CCR4-NOT transcription complex subunit 12): S672 up
- SH3BP4 (SH3 domain binding protein 4): S246 up
- BAG3 (BAG cochaperone 3): S279 up
- LUC7L2 (LUC7 like 2, pre-mRNA splicing factor): S347 up
- CTCF (CCCTC-binding factor): S402 up
- ZNF24 (zinc finger protein 24): T330 up
- LMNA (lamin A/C): S404 up
- DPYSL2 (dihydropyrimidinase like 2): S522 up; T509 up
- RIMS2 (regulating synaptic membrane exocytosis 2): S400 up
- LIMA1 (LIM domain and actin binding 1): S604 up
- ZNF592 (zinc finger protein 592): S1089 up
- IBTK (inhibitor of Bruton tyrosine kinase): S1045 up
- H1-10 (H1.10 linker histone): S31 up
- CTU2 (cytosolic thiouridylase subunit 2): S435 up
- KLF13 (KLF transcription factor 13): S162 up
- TJP2 (tight junction protein 2): S702 up
- CTNNB1 (catenin beta 1): S552 up
- CAMSAP1 (calmodulin regulated spectrin associated protein 1): S862 up
- ZNF740 (zinc finger protein 740): S44 up
- MGMT (O-6-methylguanine-DNA methyltransferase): S201 up
- ANLN (anillin, actin binding protein): S323 up
- PLEKHO2 (pleckstrin homology domain containing O2): S390 up
- SMC5 (structural maintenance of chromosomes 5): S12 up
- NUP107 (nucleoporin 107): S86 up
- CDK17 (cyclin dependent kinase 17): S180 up
- PRP4K (pre-mRNA processing factor kinase PRP4K): Y849 up
- CBS (cystathionine beta-synthase): S199 up
- MACROH2A2 (macroH2A.2 histone): S129 up
- OSTF1 (osteoclast stimulating factor 1): S213 up
- AFDN (afadin, adherens junction formation factor): S1173 up
- RBM15 (RNA binding motif protein 15): S765 up
- MLLT1 (MLLT1 super elongation complex subunit): S475 up
- NUP93 (nucleoporin 93): T766 up
- ZFY (zinc finger protein Y-linked): T567 up
- CRACDL (CRACD like): T837 up
- SPHK2 (sphingosine kinase 2): S387 up
- ZFC3H1 (zinc finger C3H1-type containing): S949 up
- GEMIN7 (gem nuclear organelle associated protein 7): T3 up
- EIF2S2 (eukaryotic translation initiation factor 2 subunit beta): S2 up
- ARHGEF16 (Rho guanine nucleotide exchange factor 16): S174 up
- PLEKHA5 (pleckstrin homology domain containing A5): S855 up
- PRKCA (protein kinase C alpha): S226 up
- HMGB1 (high mobility group box 1): S100 up
- MAP1S (microtubule associated protein 1S): S582 up
- TBC1D22A (TBC1 domain family member 22A): T51 up
- SMARCA5 (SNF2 related chromatin remodeling ATPase 5): S116 up
- NPM1 (nucleophosmin 1): S254 up
- ZC3H18 (zinc finger CCCH-type containing 18): S868 up
- PTBP2 (polypyrimidine tract binding protein 2): S308 up
- NUMA1 (nuclear mitotic apparatus protein 1): S1225 up
- TASOR (transcription activation suppressor): T921 up
- TACC2 (transforming acidic coiled-coil containing protein 2): S2317 up
- LIN54 (lin-54 DREAM MuvB core complex component): S310 up
- PBK (PDZ binding kinase): S59 up
- POLR1G (RNA polymerase I subunit G): S172 up
- ARHGAP35 (Rho GTPase activating protein 35): S1179 up
- ALS2 (alsin Rho guanine nucleotide exchange factor ALS2): S1335 up
- PPIG (peptidylprolyl isomerase G): S356 up
- TBC1D1 (TBC1 domain family member 1): S627 up
- NOLC1 (nucleolar and coiled-body phosphoprotein 1): S698 up
- RPLP1 (ribosomal protein lateral stalk subunit P1): S104 up
- TFPT (TCF3 fusion partner): S249 up
- SRRM1 (serine and arginine repetitive matrix 1): S638 up; S560 up; S562 up
- C9orf78 (chromosome 9 open reading frame 78): T253 up
- KRT75 (keratin 75): S72 up
- SUGP1 (SURP and G-patch domain containing 1): S485 up
- SUFU (SUFU negative regulator of hedgehog signaling): S481 up
- ZFX (zinc finger protein X-linked): T571 up
- AJUBA (ajuba LIM protein): S263 up
- VIM (vimentin): S29 up; S42 up
- ACAP2 (ArfGAP with coiled-coil, ankyrin repeat and PH domains 2): S521 up
- INCENP (inner centromere protein): S899 up
- YTHDC1 (YTH N6-methyladenosine RNA binding protein C1): S424 up
- SAMD4B (sterile alpha motif domain containing 4B): S592 up
- RSL1D1 (ribosomal L1 domain containing 1): S361 up
- EIF4ENIF1 (eukaryotic translation initiation factor 4E nuclear import factor 1): S587 up
- SHKBP1 (SH3KBP1 binding protein 1): S649 up
- TNS1 (tensin 1): S1297 up
- MTFR1 (mitochondrial fission regulator 1): S119 up
- MISP (mitotic spindle positioning): S394 up
- CPD (carboxypeptidase D): T1370 up
- ITSN1 (intersectin 1): S1137 up
- CFL2 (cofilin 2): S3 up

Proteins with sites that go down (108):
- TNFAIP3 (TNF alpha induced protein 3): S645 down
- SF3B1 (splicing factor 3b subunit 1): T227 down
- EIF4A3 (eukaryotic translation initiation factor 4A3): S12 down
- PPP1R12A (protein phosphatase 1 regulatory subunit 12A): S507 down
- NUP214 (nucleoporin 214): S666 down
- RPS6KA1 (ribosomal protein S6 kinase A1): S380 down
- CLN3 (CLN3 lysosomal/endosomal transmembrane protein, battenin): S12 down
- EPB41 (erythrocyte membrane protein band 4.1): S684 down
- LCP1 (lymphocyte cytosolic protein 1): S5 down
- PLEKHO1 (pleckstrin homology domain containing O1): S227 down
- MAP3K11 (mitogen-activated protein kinase kinase kinase 11): S524 down
- PALLD (palladin, cytoskeletal associated protein): S893 down
- GLYR1 (glyoxylate reductase 1 homolog): S130 down
- KLC2 (kinesin light chain 2): S556 down
- ABI1 (abl interactor 1): S323 down
- PAK4 (p21 (RAC1) activated kinase 4): S181 down
- TLE3 (TLE family member 3, transcriptional corepressor): S217 down
- GIT1 (GIT ArfGAP 1): S596 down
- DSN1 (DSN1 component of MIS12 kinetochore complex): S58 down
- ZC2HC1A (zinc finger C2HC-type containing 1A): S292 down
- SRGAP3 (SLIT-ROBO Rho GTPase activating protein 3): S919 down
- ARHGEF35 (Rho guanine nucleotide exchange factor 35): S450 down
- TRIM33 (tripartite motif containing 33): S1119 down
- PTMA (prothymosin alpha): S2 down
- HMGN2 (high mobility group nucleosomal binding domain 2): S29 down
- SH3GL1 (SH3 domain containing GRB2 like 1, endophilin A2): S288 down
- CD2AP (CD2 associated protein): S224 down
- BUB1B (BUB1 mitotic checkpoint serine/threonine kinase B): S670 down
- PPP2R5C (protein phosphatase 2 regulatory subunit B'gamma): S39 down
- MAST2 (microtubule associated serine/threonine kinase 2): S92 down
- ACIN1 (apoptotic chromatin condensation inducer 1): S838 down
- GEMIN4 (gem nuclear organelle associated protein 4): S205 down
- ZFP36L2 (ZFP36 like 2 zinc finger CCCH-type): S125 down
- RAP1GAP (RAP1 GTPase activating protein): S484 down
- PXN (paxillin): S106 down
- SPECC1L (sperm antigen with calponin homology and coiled-coil domains 1 like): S868 down
- MYEF2 (myelin expression factor 2): S17 down
- AHNAK (AHNAK nucleoprotein): S135 down; S5099 down; S2397 down; S5110 down
- CRTC1 (CREB regulated transcription coactivator 1): S113 down
- RPS6 (ribosomal protein S6): S240 down
- RAB8A (RAB8A, member RAS oncogene family): S185 down
- HUWE1 (HECT, UBA and WWE domain containing E3 ubiquitin protein ligase 1): S1084 down
- UMPS (uridine monophosphate synthetase): S214 down
- SRRT (serrate, RNA effector molecule): S67 down
- SMARCC1 (SWI/SNF related BAF chromatin remodeling complex subunit C1): S310 down
- MATR3 (matrin 3): S188 down
- ABI2 (abl interactor 2): S227 down
- TRIO (trio Rho guanine nucleotide exchange factor): S2440 down
- SPICE1 (spindle and centriole associated protein 1): S764 down
- NRF1 (nuclear respiratory factor 1): S136 down
- PCDH1 (protocadherin 1): S984 down
- OBI1 (ORC ubiquitin ligase 1): S210 down
- TBKBP1 (TBK1 binding protein 1): S335 down
- CASC3 (CASC3 exon junction complex subunit): S148 down
- RBM15B (RNA binding motif protein 15B): S267 down
- NEBL (nebulette): S953 down
- CCM2 (CCM2 scaffold protein): S393 down
- STMN1 (stathmin 1): S25 down
- SYTL2 (synaptotagmin like 2): S105 down; S74 down
- PCM1 (pericentriolar material 1): T1294 down
- SOS1 (SOS Ras/Rac guanine nucleotide exchange factor 1): S1134 down
- FAM193A (family with sequence similarity 193 member A): S642 down
- REPS1 (RALBP1 associated Eps domain containing 1): S143 down
- PHLDB2 (pleckstrin homology like domain family B member 2): S212 down; S242 down
- TPM2 (tropomyosin 2): S283 down
- PHC1 (polyhomeotic homolog 1): T922 down
- PRMT2IP (PRMT2 interacting protein): S586 down
- SON (SON DNA and RNA binding protein): S94 down
- AFF4 (ALF transcription elongation factor 4): S814 down
- TNS3 (tensin 3): S660 down
- EIF3A (eukaryotic translation initiation factor 3 subunit A): S584 down
- OSBPL5 (oxysterol binding protein like 5): S747 down
- PARP10 (poly(ADP-ribose) polymerase family member 10): S431 down
- RRP15 (ribosomal RNA processing 15 homolog): T19 down
- CRTC3 (CREB regulated transcription coactivator 3): S329 down
- PHLDB1 (pleckstrin homology like domain family B member 1): S223 down
- WAC (WW domain containing adaptor with coiled-coil): S64 down
- CHD4 (chromodomain helicase DNA binding protein 4): S1535 down
- ID2 (inhibitor of DNA binding 2): S14 down
- PACS2 (phosphofurin acidic cluster sorting protein 2): S453 down
- NCBP1 (nuclear cap binding protein subunit 1): S22 down
- PPHLN1 (periphilin 1): S73 down
- DKC1 (dyskerin pseudouridine synthase 1): S494 down
- HNRNPM (heterogeneous nuclear ribonucleoprotein M): S575 down
- ARHGAP5 (Rho GTPase activating protein 5): S1195 down
- CAP1 (cyclase associated actin cytoskeleton regulatory protein 1): S308 down
- TPM3 (tropomyosin 3): S284 down
- GART (phosphoribosylglycinamide formyltransferase, phosphoribosylglycinamide synthetase, phosphoribosylaminoimidazole synthetase): S796 down
- LDB1 (LIM domain binding 1): S302 down
- TPR (translocated promoter region, nuclear basket protein): S2155 down
- NEDD4L (NEDD4 like E3 ubiquitin protein ligase): S448 down
- CBX5 (chromobox 5): S92 down
- SF3B2 (splicing factor 3b subunit 2): S309 down
- EGFR (epidermal growth factor receptor): T693 down
- RAI14 (retinoic acid induced 14): T249 down; T249 down
- FOXO3 (forkhead box O3): S253 down
- NIBAN2 (niban apoptosis regulator 2): S696 down
- CEP170 (centrosomal protein 170): S359 down; S466 down
- MRE11 (MRE11 double strand break repair nuclease): S649 down
- TRIM56 (tripartite motif containing 56): T442 down
- TDRP (testis development related protein): S173 down
- ADGRE5 (adhesion G protein-coupled receptor E5): S831 down
- DNTTIP1 (deoxynucleotidyltransferase terminal interacting protein 1): S161 down
- NDRG1 (N-myc downstream regulated 1): S330 down
- C8orf33 (chromosome 8 open reading frame 33): T19 down
- CDC42EP4 (CDC42 effector protein 4): S174 down
- SYNRG (synergin gamma): T1100 down
- ARAF (A-Raf proto-oncogene, serine/threonine kinase): S186 down

Proteins with sites that go both ways (4):
- GIGYF2 (GRB10 interacting GYF protein 2): S242 down; S30 up
- LMNB1 (lamin B1): S391 up; S393 down
- SRRM2 (serine/arginine repetitive matrix 2): T2289 up; S1694 down; S2702 up
- MAP1B (microtubule associated protein 1B): T1949 up; S1653 down
